Organism: Homo sapiens
Source: Enrichr library LINCS L1000 Chem Pert
Set type: genes differentially expressed after treatment with a drug or compound
Resource: https://clue.io/

Up-regulated or higher (20):
AK2, C2CD5, CDH3, CDHR1, CFAP68, CLN5, CTF1, ELP4, ENPP1, FRMPD1, FRS2, HAUS5, IGHM, INVS, JUN, PROS1, PWP1, RNF34, SDHAF3, TRIM13

Down-regulated or lower (29):
EED BTBD3 ANKRD2 LHCGR INPP5B BCKDHB OXCT1 ANK2 AKT1 PLEKHH3 LINC00574 API5 CCDC81 CEP135 H4C4 AFF1 PLCB3 GABRG2 ATP8B4 STAT5B CDKN2D BCL6 CDKL3 PTPN21 DUSP3
BABAM2 SNHG20 CRYGC ADGRE3

Gene list: CPC006 HCC515 24H-BRD-K59962020-10.0
